Cell-essential genes in PaTu 8988s
Homo sapiens, BioGRID ORCS

To identify gene hits at an FDR < 0.05, ORCS estimated FDRs for the CERES Avana dataset using customized gold-standard positive and negative sets of genes. The custom positive set included genes essential in at least 90% of cell lines in both the CERES Avana dataset (PMID:29083409) and the 10 lines included in Bertomeu et al. (PMID:29038160). The custom negative set included genes essential in zero cell lines from one of the two datasets and in <=10% of the other dataset.

Cells: PaTu 8988s (Cancer Cell Line)
Setup: Timecourse, 21 Days
Phenotype: cell proliferation
Library: Avana (CRISPRn, knockout, Cas9)
Format: Pool, negative selection
Genes scored: 17670
Analysis: CERES
Hit criterion: Score.2 (FDR) < 0.05
Study: Meyers RM (2017), PMID 29083409

Hits (2021):
RAN, EEF2, PSMB3, BUB3, RPL23, SS18L2, CHAF1B, POLR2L, DONSON, CCT3, SF3A1, KIF11, RPL12, RRM2, PSMD7, CDC123, SARS1, SNRPF, GINS2, TXNL4A, MYC, KPNB1, RPS13, UTP4, RPS6,
YRDC, PSMB6, CDC45, AIRIM, DTYMK, SPC24, POLR1C, SMU1, SNRNP200, FAU, RUVBL1, PSMA3, HNRNPK, PSMA6, RPL11, POLR2J, SNRPD1, CDK1, TBC1D3C, POLR3H, XAB2, GINS1, SF3B4, YARS1, SNRPB,
PLK1, FARSB, RNPC3, MASTL, PFDN2, TRMT112, CDC27, DNAJC9, PHF5A, RACK1, KIF18A, CDCA8, PSMD14, NUDT21, POLR3A, CDC23, EIF2B3, TINF2, VPS25, RPL18, PSMA1, DHX37, NIP7, VCP, NSF,
ARL2, TARS1, HAUS1, RNGTT, CDK7, COPB1, RPL37, POLR3K, PAFAH1B1, SCAP, PCNA, PSMB5, MAK16, RRM1, ETF1, SRSF2, RFC2, EIF2S1, ESPL1, RBM8A, RUVBL2, COPA, LRR1, DBR1, DUT,
SSU72, MIS18A, POLR2I, EFTUD2, RPS19, YARS2, LSM2, SF3B5, RPS20, ATP6V1B2, ANAPC11, PDRG1, UTP15, RPL9, TOP2A, DDX56, NEDD1, WDR43, SF3A2, RPL4, PRPF8, ANKLE2, DYNC1H1, POP5, RPS11,
SOD1, RPAIN, POLR2B, CDC5L, PSMD3, SF1, MED30, TUBB, DYNLRB1, TIMELESS, MED8, CCT4, PSMB4, CHMP6, SNRPE, GUK1, MCM5, COPB2, RPL3, PRPF19, UBTF, DDX55, LTO1, WEE1, FBL,
PSMA5, EIF3A, DPAGT1, OSGEP, XRCC6, TUBGCP2, PRPF38B, DDX49, RPS16, NCAPG, TXN, SNRPA1, XPO1, EIF3B, RPL27, RBM22, POLR2E, ZMAT2, SFPQ, SBDS, POLR1A, PRPF31, NARS1, WDR18, MED11,
BIRC5, PUF60, ATP6V0B, PRPF38A, PSMA2, DNAJC17, RPS9, POLR2A, RPL10A, GGPS1, SRSF3, UBL5, COPS6, SNAPC3, RPL24, TRAPPC3, COPG1, PMPCA, LYRM4, NFS1, ATP6V0C, CTNNB1, SNRPD2, AARS1, SF3B3,
HSPA9, NEDD8, RPL5, HAUS6, RPA1, RPL8, RPL7, LUC7L3, HAUS5, SAE1, MTBP, TRNT1, CDC7, WDR74, KARS1, INTS11, CHEK1, PHB2, PSMG4, CLNS1A, DDB1, POLE2, RPL7A, GPN2, NELFB,
URB1, EIF4A3, PKMYT1, ZMAT5, PRELID1, RPS28, TIMM10, RPP21, PPP2CA, PELP1, USP36, HYOU1, ANAPC4, ATP2A2, INTS3, SUPT6H, SNAPC1, ZPR1, HSPE1, SNU13, SF3A3, AFG2B, PPWD1, DDX54, CNOT3,
OIP5, POLR2D, DYNC1I2, WBP11, WDR82, BUD31, DHDDS, RABGGTB, CENPW, RPS15A, TRIAP1, TUBG1, PRC1, MMS22L, ATP6V1F, WDR77, ORC6, DHX8, RCC1, DHPS, MARS1, PPP2R1A, RPLP2, U2AF2, NUF2,
RPN1, SEC13, NUP85, THAP1, RPS29, CDC16, QARS1, SUPT5H, CDC20, EIF3G, ALG11, SEC61A1, TBC1D3H, GPN1, DTL, POLD3, CPSF4, RBM14, BCL2L1, ALDOA, NDC80, TRRAP, SNAP23, RRP12, GSPT1,
DAD1, PSMA4, RPL19, RAD9A, POLR2C, CPSF1, YKT6, SNAPC2, BUB1B, ACTB, ALG2, CARS1, PHB1, TONSL, AURKB, PRMT1, GTF2B, IMP3, MTREX, CIAO3, GEMIN5, TAMM41, KRAS, RPLP0, RSL24D1,
PWP2, POLR3B, SDE2, NOP2, SAP30BP, TBCB, PCBP2, SNRNP25, SNW1, RPA2, RPS8, NACA, TYMS, SNAPC5, DHX33, ARIH1, POLE, PSMB2, HARS1, U2AF1, NOL10, SMC4, NXT1, EIF3I, CTCF,
HDAC3, ZNHIT2, CHAF1A, NOL9, ECD, MCM7, RBBP4, RABGGTA, ANAPC2, RPS17, EXOSC6, COPS3, RSL1D1, SRP54, PRMT5, SCD, WDR75, TOMM22, NMT1, LETM1, GINS4, CNIH4, RPS25, ELP5, SLC39A7,
DCLRE1B, CFAP298, MAD2L2, RBM25, NPLOC4, ELP3, CENPK, PSMD4, IARS1, RACGAP1, ROMO1, NCBP2, ATP6V1G1, UFD1, LSM8, MCM2, PSMA7, USP5, DDX10, COPS4, NAA50, TSR1, RPL15, CLTC, RPS18,
TOP3A, HINFP, ERH, NIFK, CENPN, NUS1, ZBTB11, DDX42, DMAP1, CWC22, RFC3, PRIM1, PPP4C, PSMG1, SLU7, DDX41, IARS2, WDR5, RPL14, PAM16, FDPS, BRF2, MTOR, DCTN5, PAK1IP1,
BUD23, POLR2G, UBR4, EPRS1, DCTN6, TRAPPC1, LSM7, EIF1AD, GRPEL1, CCNA2, CKAP5, METTL16, SMC2, EIF4A1, RPL17, HEATR1, CSE1L, NHLRC2, TANGO6, GAPDH, ELL, HSPA5, MARS2, YJU2, RPL36,
UTP20, GOSR2, ISCU, MED9, SNRNP70, MRPL12, CHD4, WDR3, PSMD6, NOC3L, CDK9, SRSF1, XRN2, RPL26, EXOSC8, MFAP1, RPL18A, TAF1C, GPN3, PPP6C, RPL13, NOP16, PPP1R8, PSMC5, DHFR,
TCP1, NOP10, DDX47, HSD17B12, CDC6, SENP6, NUP93, INTS9, RPL31, MRPL21, ATP6V1A, POLR2K, NOP58, EXOSC10, CDC37, MED1, IMP4, MAGOH, UBA2, RPA3, PSMC3, PRPF6, CDT1, WDHD1, TAF6,
CHCHD4, PABPN1, INTS1, SNRPC, NUP133, TUBGCP5, EXOSC2, RPL35, EXOSC4, BYSL, PAXBP1, ILF2, TOMM40, SRSF7, METTL14, MRPL10, SNRPG, WDR73, EIF3D, MDN1, ZNF830, ACTL6A, DHX15, SYMPK, WDR55,
PI4KA, CENPA, GPS1, SPC25, SMG1, PRELID3B, NAPA, ATP6V1E1, YJU2B, NXF1, KIF23, LONP1, ECT2, PMF1, GTF2A2, PPIL4, RPS24, CHMP2A, THOC7, WDR12, H3C15, RPAP1, FOXD4, NAT10, PABPC1,
VARS1, CHORDC1, TUBGCP4, RRN3, CDIPT, HNRNPC, NLE1, TBCD, ZBTB35, SACM1L, IPO13, SPOUT1, BRIX1, SNRNP27, HAUS4, SMC3, ELAC2, EIF3CL, TELO2, COPZ1, NUP88, DCTN3, DDOST, BANF1, KRR1,
STRAP, FASN, GARS1, EIF2B2, PES1, DNM2, PCBP1, CENATAC, SRBD1, AQR, RBMXL1, RPL32, MAT2A, MRPL4, ERCC2, VPS28, PFN1, IK, RAD51, ANAPC5, NMD3, MVD, EIF3E, ARCN1, SNRPD3,
SMC5, SBNO1, ATP5F1B, MAD2L1, MRPL57, RRP7A, UPF2, RAD51C, RAD51D, PGS1, ACTR1A, ELP6, MSTO1, RIOK1, PLK4, GINS3, UPF1, AFG3L2, ABCE1, NUTF2, HSP90B1, SPRTN, MCM3AP, POLR1H, ALG1,
EBNA1BP2, CCND1, VPS13D, BRD4, MED17, TERF2, MRTO4, MIS12, EP400, RPL38, HNRNPM, MCM6, METTL3, RAD21, CLP1, NVL, KATNB1, GTF2E1, GNL2, TRAPPC4, THOC5, PSMD11, RMP64, SRRM1, TARS2,
ESF1, AHCTF1, ILF3, POLD1, TTC27, TRAPPC8, POLR1E, FCF1, NSMCE3, RFC5, OSTC, H2BC11, SMN2, FARSA, NRF1, PYROXD1, NOP9, ATP1A1, RAB10, TPX2, DCTN2, DSN1, KIN, NCAPD2, KRABD5,
SUPT16H, HMGCS1, RBM19, NOL6, MCM4, SF3B1, SEH1L, MBTPS1, SAP18, CDAN1, MRPS23, MRPL45, PPP1R12A, PPAN, SF3B2, ST20-MTHFS, CSNK2B, ACACA, SHQ1, KANSL3, CPSF3, SNIP1, PSMG3, PSMD13, XRCC3,
TSEN54, VMA12, CAPZB, ISY1, KRI1, POLD2, CIAO2B, MAD2L1BP, TRAPPC5, SRP14, ZNF207, HSPD1, FZD5, SMARCB1, NOL12, TIMM13, SYF2, SGO1, ATP5ME, GET3, CCT2, TOMM20, CRCP, NCBP1, EIF5,
MRPL18, SNRNP35, RAB6A, INTS4, POTEG, CDK11A, DPH3, EIF2B1, RPP40, PRPF4, MNAT1, KTI12, LSM6, SART3, TNPO3, CCT5, ARMC7, POLA2, GTPBP4, CIAO1, SOD2, MTPAP, DOHH, ADSL, RPLP1,
DARS1, NOC4L, SPDL1, COG3, PPP1R15B, NSMCE1, MRPL43, PFDN6, SUPV3L1, NUDC, SYS1, NDOR1, GRWD1, HARS2, RPP14, TBCA, POLR3C, ZNF574, RPS27A, NRBP1, TICRR, MED18, RPS15, RPS5, ATP5F1D,
THG1L, URI1, MRPL53, RCL1, MIS18BP1, UTP3, RPS12, VIRMA, RBM39, CPSF2, STX5, COPS8, PCID2, DENR, MED6, ZNF559, RPS23, KCMF1, RARS2, GEMIN4, MCM3, PSMD12, EIF6, MFN2, CTDP1,
GRB2, POLR3E, GMPPB, ANKRD49, INTS5, NSA2, LARS1, POLR1B, GEMIN6, TBCC, ACTR8, SLC7A6OS, EIF3F, ACTR10, UBA3, RPAP2, CEBPZ, ALG14, GTF3A, RPL23A, POLR1F, RPP30, RIOK2, RPL27A, RFT1,
SNAPC4, ELP1, SPCS3, WNK1, HAMP, PFDN1, TTI1, ACO2, RPS3, DBF4, PSMD2, DNAJC11, MRPL39, CLSPN, ELOB, PDAP1, MRPS6, BORA, NOB1, RRP1, MYBL2, AK6, UBE2I, RPTOR, PSMB7,
CHCHD1, MRPL33, ESS2, CRNKL1, RBBP6, COPS5, SON, INCENP, VPS41, PSMC6, GOLGA6A, SCFD1, RMI1, RBBP5, FXN, TIMM44, LSM3, EXOSC5, NOP56, TTI2, MRPL36, SRP72, PKM, MED22, PLRG1,
RPL37A, PTPA, IPO11, ATR, MMS19, CMTR1, PPP1R10, WARS1, PSMG2, TARDBP, TCF7L2, UBE2Z, NAA15, STIL, ZNHIT3, NOL11, PDCD11, MRPS21, EIF4G1, CHERP, PSMD1, TUT1, RPS2, VPS4B, VMP1,
SMG6, NUP160, CDC42, GNB1L, RRS1, TMA16, TPT1, DNM1L, TEN1, EIF4E, DDX51, GBF1, SMG5, CCT8, DDX11, SNF8, SSRP1, COPE, HJURP, BMS1, GTF3C6, RPL34, LSM11, HAUS3, AAMP,
TUBB4B, THOC3, PPP1R7, NDE1, ANAPC13, RAE1, NUBP1, CCNH, KAT5, E4F1, PPIE, FNTB, NOTCH2NLA, INTS2, RANGAP1, BOP1, RPN2, MED4, MYH9, EIF5A, CHMP5, NDUFAB1, PPA1, RNMT, TFIP11,
NUP62, SRP68, SEC61G, YEATS4, EIF2B4, AQP7, 729574, ANKRD20A2P, TTC4, BRF1, POLR2H, GTF2H4, CACTIN, KCTD10, AARS2, NHP2, KAT8, PMPCB, RTCB, EIF3M, PELO, MAU2, SART1, AURKA, ALYREF,
MRPL32, LSM4, PSMC1, LARS2, WDR7, PPARGC1B, EEF1G, NRDE2, ATRIP, SASS6, CYCS, BANP, RPS3A, CTPS1, NFYC, NUP214, GFER, GET1, MRPS5, MRPL55, RAD17, NPEPPS, NUP107, EEF1A1, TMED7,
MRPL34, PRPF3, CINP, RPL6, MRPS11, RARS1, GRK2, PPA2, RPS14, ACTR2, EIF3H, DDX20, NOC2L, PDE4DIP, TBL3, MPHOSPH10, POLR2F, CENPP, ABCF1, THOC1, NOP53, CUL1, SGF29, TSEN2, TACC3,
CEP131, NAE1, HNRNPH1, HNRNPU, TFB2M, ANAPC1, WDR70, IPO7, EWSR1, FAM86B1, GTF2E2, TOP1, LSG1, BUB1, UTP18, LTV1, PPP4R2, PPP1R2, OR4F4, RPS7, RABIF, CENPT, SPATA31A6, OTOP1, POLR3F,
UBE2C, MED10, LENG8, MOCS3, ORC1, SLC25A28, MYBBP1A, PTPMT1, SF3B6, HNRNPL, MRPL38, PREB, TMEM258, IFITM3, LRPPRC, TBC1D3B, ZNF492, NASP, MRPL15, TRAPPC11, SNRNP40, VMA22, EXOSC3, ARHGEF7, LRRC37A3,
FIP1L1, LSM5, CMPK1, TWNK, MRPS7, PDCD2, NKAPD1, MEPCE, FLII, EXOSC7, NBEAL1, EARS2, TTK, BAP1, CDCA5, SEM1, PNKP, PRKRIP1, TIPIN, FARS2, TSG101, CDC73, DR1, TOPBP1, CCDC174,
NPAT, PWP1, RPL28, ATF4, GGTLC2, EEF2KMT, HSPE1-MOB4, NCAPG2, PCF11, AP2S1, LSM10, GEMIN7, STX18, MRPL51, GMPS, UTP11, PIK3C3, SLC25A3, CUL3, ZC3H8, ATP5PB, UBE2M, VHL, UBE2L3, COG4,
CIAPIN1, CYB5R4, RPF2, MRPS9, DDX23, FDXR, TUBGCP3, CCT6A, MRPL20, AFG2A, RBAK-RBAKDN, TRAIP, ELP2, POLRMT, ZBTB17, C9orf78, ORC3, INTS7, THAP11, URM1, TPR, PLA2G10, TFRC, MRPS35, TSPYL5,
FAM32A, ATP5F1C, EIF4G2, DDX24, MRPL16, PHAX, NAA20, HYPK, NFYB, NR2C2AP, MCMBP, CSNK1A1, SMNDC1, HMGN2, IFITM2, SPCS2, TUBGCP6, ACLY, NUP43, CCDC59, SRFBP1, MRPL41, PPP1R11, GFM1, MRPL9,
SAMD4B, AP2M1, RGPD6, MTG2, SUGP1, GTF3C5, SRSF11, RNPS1, MRPS34, TAF1B, TTC7A, HEMK2, DNLZ, JAZF1, TUBB8, TXNL4B, MRPL13, TERF1, SMARCE1, GTF2A1, PTPN23, CHMP4B, MED20, NOP14, TAF7,
ZNHIT6, VPS18, RNF4, EFL1, GTF3C4, TEX10, GALP, GGT1, OR2T3, DDX18, BCS1L, MRPL2, ISG20L2, GJA3, SRSF10, SKP1, SRSF6, UTP23, AURKAIP1, UQCRFS1, BCLAF1, SKA3, CTNNBL1, TICAM2, TIMM29,
MRPL27, SDC1, COX10, WDR48, FBXO5, RBM17, STX4, TAF5, GTF2F1, GTF2F2, AHCY, NAA25, FMC1-LUC7L2, ADAT3, HAUS8, TPI1, COPS2, SAMM50, ATP5MF, MRPS16, DNAJA3, H2AC13, PARS2, MICOS10, TRMT5,
CSTF3, MED28, SRF, GTF3C2, MRPL14, KRTAP5-7, UQCRH, SDAD1, TFDP1, OR2M3, UBC, ZNF254, PNPT1, DHX16, H2BC14, PSMC4, NUDT4, COQ4, PAXIP1, EXOC3, PPME1, ATP5PO, CSDE1, MRPL17, HSCB,
BCAR1, RPS19BP1, ALG1L1P, RBM28, FEN1, CCDC144A, HIRA, GTF2H1, POLR3D, RBM48, CENPH, TUBA1C, PSMC2, NAA35, CCNK, YME1L1, DCTN4, DIMT1, ATP5F1E, COX7C, COG2, GADD45GIP1, SEC61B, ATP5F1A, DHX9,
FAF2, MED19, H2BC4, MRGBP, AKIRIN2, RAC1, ZCCHC9, PPY, TFAM, MED7, SRP9, YEATS2, H2BC6, YTHDC1, NUP205, PPIL1, MRPS24, PTBP1, SNRNP48, TBCE, MRPL35, PSMB1, UBA52, CBX1, DNAJC8,
DIS3, PTCD3, INS, RTTN, ICE2, DAP3, AATF, MCRS1, PDCD7, ARGLU1, STXBP3, INO80, CDK6, ACTR6, FAM25G, FTSJ3, RPSA, ERAL1, SLC35B1, NUP98, EVPLL, PRPF40A, NOL7, MED21, TRPV2,
ZNF763, MRPL28, NCAPH, TXNRD1, RPL17-C18orf32, H2AC20, TPRKB, USP37, OR1J4, PCYT1A, RPL41, H3C13, IPO9, CCDC86, NAF1, H2BC13, GAR1, TSEN34, NSUN4, SUMO2, PC, C19orf53, WTAP, HUS1, EPN3,
ZFP90, NBPF3, OXA1L, POP1, ZNF676, NCKAP1, CNN2, TIMM9, OST4, NOM1, SSBP3, MRPS14, MLST8, CYC1, POLR1G, ZNF407, MED26, SEC63, SEC16A, TMED8, TP53RK, MRPL47, STT3A, OR5K2, RPL30,
TIPRL, MRPL40, TOE1, CCDC144NL, KRT17, TPP2, OR1J1, GTF3C1, UBE2S, COX5B, SRCAP, PRRC2A, ORC5, LINC03124, NSL1, PPRC1, MRPL23, CTC1, UBAP1, OR1D2, EIF4B, TGS1, SFSWAP, NELFA, NBAS,
CWF19L2, CSTF1, ARPC4, CPSF6, MRPL49, RICTOR, NOL8, PGD, TLN1, ZCRB1, ZBTB7A, KRTAP4-2, GTF2H2C, POLG2, DOLK, HGS, DDX5, CDC40, SP2, VARS2, GNL3, QRSL1, NUDCD3, WDR24, RPAP3,
PSMD9, ARF4, MRPL54, ASF1B, ATP6V1D, DNAAF10, AASDHPPT, DDX59, CTU2, TIMM22, SRP19, WARS2, UFM1, NUBP2, KLC2, RPS21, LSP1, EIF2B5, SURF6, LGALS9B, MRPS27, EXOC7, ZNF317, PFDN5, DPH1,
MVK, MRPL37, COASY, ZNF253, INTS14, PRORP, E2F6, PPIL2, ZNG1B, ORC4, RRP15, DDX19A, H2AC12, MRPS18B, CRLS1, POLG, ATP6V1C1, SQLE, RBM42, NUCB1, DDX27, XRCC5, TIMM23, WSCD2, ANAPC15,
CHMP1A, SNRPB2, ANAPC10, YAE1, SUPT4H1, INTS8, RTF1, PPP6R3, ASNS, UBE2N, SLC7A8, LCE1C, NUP54, CCT7, RTRAF, BRAT1, RTF2, EXOSC9, PDPK1, SDHD, PDCD6, NDUFS5, RNF14, NPIPA1, GLE1,
WDR25, MRPS18A, CWC25, KBTBD2, MTRNR2L1, STRN, URB2, ZNG1C, RPL36AL, TEFM, ZFP69B, UQCRC2, SLC25A26, OR2T5, KIF2C, MEAF6, ACIN1, UCHL5, WDR83, SMC6, SMARCA4, LRRC37B, CWC27, TAF2, PRPF18,
TOM1L2, TBKBP1, SARS2, ZNF217, KIFC2, ADAT2, CCNL1, LCMT1, RANBP2, RPS10, IRS2, DPH6, MRPL1, PGAM1, TADA3, IFT70A, DHX36, RBX1, WDR1, MYO9B, USPL1, DNTTIP2, ZNRF3, TTC1, ZFC3H1,
KRT10, KANSL1, MRPS2, OR8D1, RPE, INO80B, UBE2D3, HECTD1, FGF10, MRPS22, CRKL, NOPCHAP1, CASC3, ZNF442, HLA-C, ZNF816-ZNF321P, MRE11, CEP192, SLBP, SPDYE1, PPP1CB, PSD4, VPS51, OR7A17, ATP5PF,
CAP1, KLHL11, CFLAR, SERBP1, KIF18B, CENPC, U2SURP, ARPC3, POU5F1B, NCAPD3, PNN, H3C11, EAF1, TBC1D28, SDHAF2, METAP1, CHGA, ERCC3, LURAP1L, TAF1D, RAD1, POT1, DDX52, MRPS25, HEATR3,
YBX1, PPM1E, DCTN1, FOXL2, NUP153, MZT1, BCAS2, AGAP6, UQCRC1, CFL1, ARRB1, BIRC6, TRAF2, DDX21, MRPL46, GAK, PPIA, OR2T29, MRPL24, CHTF8, SREBF1, KNL1, RPUSD4, ZNF506, PSMD8,
PSME1, CDRT15P3, C1QBP, RFC4, GPAT2, KDM2A, SMG7, OR7D4, GON4L, ZNF382, RCOR1, MRPS10, CBLL1, TMEM184A, SPAG5, WDR46, FDFT1, OR6F1, RPS27, UROD, CFDP1, TMSB10, CEP85, WRN, TSFM,
RPF1, MRPS12, TADA1, BRCA1, SIGLEC6, MYADM, RNASEH2C, PTCD1, ATP6V1H, NIPBL, HMGCR, EIF1, TBX21, SNUPN, XRCC2, RPUSD3, UBA5, CCAR1, TAF10, DPF2, ZNG1E, NPIPA5, OR7A10, MRPL58, IGF1R,
UNC45A, DLG1, BDP1, IQGAP3, USF2, AHCYL1, UTP25, SKP2, RBM33, CTR9, KRT18, PI4KB, MRPS28, TRIP13, KIF14, OR11H1, RNF40, WDR62, TEDC2, SPDYE2, COX15, H3-5, RNF41, PTK2, RINT1,
MRPL50, FOXN1, CENPE, EFR3A, GOLGA6L10, RBM15, COQ2, DDX6, MYO15A, RPP38, DPPA5, KANSL2, OR4F21, PHF12, MRPL3, DNMT1, TEDC1, DENND4A, HOXC10, MRPS26, SRRT, SMCR8, SRRM2, HSPA8, GOLGA8K,
XRN1, TMED2, ZW10, RNASEH2A, CDK2, GABPA, SLC13A2, ZNF236, SHOC2, ELP4, DYNLL1, KRT16, ZNF335, PYM1, NPB, CEP97, GRAP, PRDM10, PRAMEF6, RAF1, BTF3, RIC1, WBP1, TTF2, ZNF728,
SRPRB, MRPL48, OBP2A, DDX46, SCAF1, STON1-GTF2A1L, PDK2, UTP6, PAF1, ZC3H18, GTF2H2, IGSF5, ALDOC, PIK3CA, PAGR1, KCNJ12, TFAP4, PET117, VAC14, MRPS18C, MRM2, MANF, TRMT6, EEF1B2, GCN1,
PRCC, ANKRD11, PPP1CA, DPM3, CHLSN, NELFE, CTAGE9, OR4E2, MTRNR2L8, SSBP1, SEBOX, FASTKD5, PIK3R4, COA7, DPH2, CLPX, ACD, GSTT2B, RCC1L, UQCRB, NME6, MZF1, MOG, NDUFAF8, METAP2,
SETD2, KRTAP5-9, ENO1, OR4S1, MSRB1, ACHE, DRAP1, NUP155, KDM8, METTL17, MSL1, PPAN-P2RY11, GTF2H3, GDI2, ASB4, COG1, HS6ST1, BUD13, MTG1, TAF8, SLC7A5, RPRD1B, MRM3, MINDY2, ABHD17A,
SETD1A, SCRN2, NFKBIE, MRPL19, MIOS, COX6C, HOXA11, NCAPH2, PTPN11, ZNF606, NBPF11, GOLGA6L1, CRIPTO, MRPS30, INTS6, TADA2B, COX17, NOLC1, CERCAM, LENG1, ASS1, PPIAL4G, ARFRP1, TAF1A, RRP9,
YY1, EXOC4, LIN9, LPCAT3, KIF22, BCL9, TBP, PTRH1, LGALS9, LGALS9C, C19orf38, ANLN, UBA6, ISCA2, TOR2A, NGDN, THOC6, KRT8, USE1, WLS, C8orf33, SLC9B1, VDAC1, BRPF1, RNF20,
NDUFB7, NBPF15, RSRC2, NDUFA11, VPS33A, ETFB, SETDB1, MED27, PDCD5, MYO18A, RNF5, HTRA2, CENPL, DDX39B, METTL1, INTS15, NDUFAF7, TLE3, MAPKAP1, OR8A1, LRP6, TUFM, EIF5B, FOXD4L6, MYO1H,
PISD, LYRM9, H2BC18, RFK, DDX28, PDE12, CYS1, GTF2I, CTBP2, GTF3C3, CPNE7, RUMY2, ZRANB2, ASPM, NDUFB6, RPL7L1, POC1A, GPATCH1, KATNA1, SHMT1, BARD1, LIN54, MED31, EGLN2, DRD5,
GRAMD1A, CLASRP, NT5M, DDX17, PRAMEF17, GID4, WDR33, FDX2, GATB, SDHAF1, USP17L5, NDUFB4, STN1, RIPK1, RNF146, CCNB1, ATPAF2, REV3L, DMRTA2, NFE2L3, IGSF3, DEF8, THAP12, H2AC4, SDHC,
ADAR, NFRKB, ATP5MG, SRRD, PLEKHM1, OR1E2, CMKLR1, MRPL22, SEPHS1, DNAJB11, SLC39A5, SH3BP1, PIP5K1A, CCDC137, SPNS1, OR4K1, NTF4, CNOT1, NDUFB8, TVP23C, POGZ, AGAP5, ARHGAP23, PRODH2, KCNC3,
EPC2, TUBD1, ZNF284, CA5A, TMEM97, RFFL, DHX29, TNNT1, MIEF2, COQ5, CORO7-PAM16, ZNF133, LIN52, ZNF692, EMC3, PTMA, COX11, CYFIP1, KHSRP, LSM12, TRMT61A
